Gene list: Time-Restricted Feeding Rhythmicity Overweight GSE129843 1
Species: Homo sapiens
Database: Enrichr library RNAseq Automatic GEO Signatures Human
Study: GSE129843
Set type: genes differentially expressed between conditions of a GEO RNA-seq study

Up-regulated or higher (250):
QPCTL, AATF, SMTNL1, RP11-73M18.2, RHBDD2, TCF25, CASTOR3P, PREB, NR1H2, MYLK3, MYH14, TRPC4AP, TMUB2, BEND7, BCL2, ABHD16A, PGPEP1L, GIT1, SH3PXD2A, CTB-50E14.5, ASB16, SLC9A7, RNPEPL1, SPSB3, ZNF496,
MLLT6, CLPTM1, MYCBP, TNIP1, WDTC1, CC2D1A, RGS10, POMT2, GUSBP3, SPNS1, RFFL, BTBD8, CERK, GORASP1, MOGAT3, AC009060.1, STK11, UBE4A, MED16, VPS37C, ME1, PPP2R3B, PIP4P1, CTSD, AP1M1,
SLC48A1, SBF1, OSTM1, SLC25A20, CTSF, ARFGEF1, RCC1L, SLC26A1, OPTN, SATB1, SLC35E1, IFRD2, REXO4, UCKL1, ZNF704, DENND6B, ILRUN, ZNF578, CTNNBL1, HYCC1, ARIH2, CBX7, RASSF6, DENND2B, RORC,
TBC1D17, PPP1R11, GS1-124K5.12, CEP170P1, ASAP3, GRINA, RPL14P1, DNAAF9, PSMD2, DNPEP, KXD1, AXIN1, FBRSL1, ARPC4-TTLL3, RP11-408P14.1, SLC13A5, RNF126, EGLN1, KEAP1, DNAJB6, CRACDL, FBXO30, TAF10, HECA, HMGA1,
LRRC2, PRKCE, TESK1, HECTD3, FBXO48, NPLOC4, WIPI2, ATP6V0C, SSH2, YBX3, ADGRA3, NSMAF, USP38, GDPD5, CIZ1, APOBEC3D, MLLT1, WBP2, GRB10, CASTOR2, TEX261, CALCOCO1, MAP2K7, AC125232.1, BTBD2,
TSPAN8, INTS1, PCDHB1, RBM38, KAT2B, ADRM1, GLTPD2, CLCN7, RP11-2C24.9, NSD2, ULK1, DNAJB2, PHF1, RP11-343C2.11, MBD2, ATG9A, FOXO4, TBX1, AP3D1, DPP9, RP11-426L16.10, TMEM184A, SNX8, ZFAND5, CTD-2192J16.17,
SCRIB, ATP6V0A1, PDK2, RP13-104F24.1, ZNF469, CSNK2A2, DMWD, MCOLN1, PELI3, RP11-177B4.1, SMIM11B, ZC3H18, CHRNA1, SQSTM1, ZNF969P, KCTD2, SLC41A3, CTSA, SLC39A4, SCYL1, MBD1, DYM, ORC6, PSAP, INPP5K,
DNASE1L3, SLC15A1, MGAT4B, ART5, FBXL14, PGAP6, SLC2A5, AP2A1, FOXK2, WASHC2A, LARGE1, RNF130, TAB3, HNRNPUL1, RP11-235E17.2, RP11-124D2.7, OR8T1P, CTB-50L17.10, UBE4B, BRD9, CDCA7, ZIM3, DUS1L, SLC25A10, H3P6,
SSRP1, RXRA, PPIP5K1, CNP, BCKDK, SPG21, SLC24A3, FAM234A, FBXO36, SPACA9, FBXO31, SULT2A1, INSYN1, PEX5, HEXB, GNPTG, SH3GL1P3, TOM1, LMTK2, PSMC4, ABCF2, FTL, PNPLA7, WBP11, DCAF8,
TOP1MT, CLN6, ARHGEF37, TBC1D20, OSBPL3, STK40, AC004754.3, SLC12A6, AC068533.7, SNX9, PTOV1, AGO4, EVI5L, GRAMD4, RP11-468E2.2, RALBP1, VPS4A, ZER1, LSM11, CTNS, RASL10B, FBXL4, YPEL3, PPM1G, AMHR2

Down-regulated or lower (250):
ABCC10 ABCC2 ABHD12 AC000367.1 ACOT11 ACOT6 ADAM20P1 ADAMTSL1 ADAMTSL2 AGAP12P AGL AK1 ALAS1 ALDH4A1 ANAPC1 AOX1 APLNR ASL ASPH ATAD1 ATP8A2P2 B3GALT5 BCAP31 BCDIN3D BCKDHB
BDH1 BMP4 BOLA2 BPGM C10orf88 C1GALT1C1 C2CD5 C3 CA14 CASQ1 CATSPER3 CCDC82 CCNT2 CD38 CD47 CDH13 CDK18 CIMIP2B CLK3 CLK4 CNBD2 CNBP CNNM4 COL12A1 COL15A1
COL6A3 COL8A2 COQ10A COQ3 CPNE3 CRLF1 CSPG4P13 CYB5B DACH1 DBT DEPDC4 DHX58 DLAT DNAJB14 DNM1L DNM3 DNPH1 DOK5 DSC2 DTWD2 EBF3 EMC10 ENPP2 EPM2AIP1 ESRP2
FAM156B FAM219B FANCM FASTKD1 FBLN2 FBLN5 FBXO4 FITM1 FKBP3 FMOD FRAS1 FZD8 GADL1 GALE GBP4 GCAT GGACT GGT5 GM2A GMPR GNAO1 GNE GPHRB GPI GPT
GREB1L GRIN3A GSTA4 GTF2H3 HACD1 HCFC1R1 HCFC2 HDAC10 HIGD1A HOXA13 HOXB3 IFIT1 IFT80 INTS14 INTS2 ITGB1BP2 KCNMB4 KCTD8 KGD4 KIF25 KLHL23 KLHL3 LAMA2 LDB3 LEAP2
LRRC55 LRRN3 LYRM7 MAB21L1 MAGOHB MANEA MAPKAPK3 MCRS1 METTL17 METTL6 MFAP3 MFSD2B MKLN1 MRPL50 MRPS31P5 MST1 MTO1 MYH2 MYL1 MYL11 MYO19 MYO5C NAA40 NAALAD2 NAALADL1
NDUFA9 NDUFAB1 NKTR NPIPB6 NPM1P40 NPM1P8 NPRL2 NTPCR NUDT16L1 OLFM1 OR7E47P ORC2 PCDH7 PCYOX1L PCYT2 PFKFB4 PGAM2 PGK1 PHF6 PKM PMS2P4 POP5 POSTN POTEC PPM1K
PPP1R16A PPP3CB PREX2 PRIM1 PYCR1 RAB6B RARRES1 RAVER2 RBM26 RCN2 REEP1 RERG REXO1L1P RFXAP RIIAD1 RNF180 RNPC3 RP11-159D12.5 RP11-228M15.1 RP11-2I17.1 RP11-536C10.3 RP11-553K23.2 RP11-795F19.5 RP11-9J18.1 RPGRIP1L
RSBN1L SDHAF3 SEPTIN4 SETD4 SLC25A24 SLC35G2 SLC51A SLIT2 SMAD1 SMAD5 SMARCAD1 SMIM11 SMIM13 SOS2 SPAG17 SPDYE16 SS18L2 SSPN ST8SIA6 SULT1A4 SUPT7L TAFAZZIN TEDC1 TFRC TIA1
TMEM200B TNNC2 TNNI2 TNNT3 TPI1 TPM1 TPMT TRIM52 TRUB1 TXLNGY UBA5 UBLCP1 UPK3BL1 USP15 VPS37D WDR11 WDR33 WDR35 YIPF6 ZBTB3 ZNF292 ZNF709 ZNF764 ZRANB2 ZSCAN2
